# CPC002 HA1E 6H-nylidrin hydrochloride-10.0

Organism: Homo sapiens
Source: Enrichr library LINCS L1000 Chem Pert
Set type: genes differentially expressed after treatment with a drug or compound
Resource: https://clue.io/

Up-regulated or higher (75):
ARID4B, NCR1, INTS9, PRAF2, KAT8, ALG8, KCND3, PATJ, PPP1R7, ITGA4, CBLL1, PSG1, ZNF821, PLXNB2, ZNF83, PSMD10, PRDM2, CHAC1, CYP1A2, PTPN13, APOOL, UBR7, DAPK1, COX7C, HHLA1,
KBTBD11, TBC1D1, DYNC1LI2, PLCE1, TRAPPC3, POLR2I, MLEC, AHCYL2, CEP76, ADCY9, CDH3, PPIA, MTA1, NPRL3, DEFB1, SLC25A13, ITGA8, ADGRG1, PRPF18, EXT1, KAZN, CXCR4, REEP4, PGAM1, ANXA2P2,
KLHL9, IREB2, CDHR1, HUS1, ITCH, ZNF329, OGT, AKAP13, TAFAZZIN, ALMS1, CENPN, IGF1R, IMPG1, CPD, PTMA, CRYGB, PRKX, CRK, ATP6V0A1, PCLAF, NCK1, HUNK, KRT31, ITGA7, CERK

Down-regulated or lower (41):
ACRV1 ACVR2B ACVRL1 ADCY2 ALPK3 AMOT ANKRA2 APOE ARHGAP25 ARID1A ARMCX6 ASAP3 ASGR2 ATG3 BABAM2 BCL7A CACNB1 CACNG4 CALCB CD7 CEBPE CIB2 CLDN7 CYLD DDX49
DLEC1 DPT EHD1 ERG FAM234B GAP43 GULP1 HEG1 MAGEB2 PSMD4 RALGDS WDR26 ZNF783 ZNF79 ZNHIT2 ZNHIT6
